Organism: Homo sapiens
Source: CM4AI KOLF21J CRISPRi Gene Perturbation Atlas, Harmonizome

Up-regulated genes (342):
RMC1 ST8SIA4 USP6 CDHR4 GRXCR2 ALAS1 PLEKHN1 KLHL25 EIF2B5 ATP6V0D2 MYO3B KLHL11 ADAP2 PHETA2 GPA33 FRMD1 TRIM35 CRB1 NFIC QRFP UFSP1 TACR2 CAPN14 MUC3A MAP2K6
PPIP5K1 GJD3 FSCN3 PLCL1 NPIPB7 MARK2 RNASEH2C TPRG1 SPINT3 HDAC11 C11orf52 GRIN1 SUN2 ANKRD7 CRYBA4 REEP6 BTN1A1 CLPSL2 ANXA6 PABPC4L NPIPA3 GIPR ASGR2 RECQL ZNF148
F8 VSIG10L2 SLC25A40 TMEM258 IGDCC4 AGA PITPNM3 EPHA3 FAM240A BCO1 OCA2 SLC16A8 C8orf90 MARCHF9 SMC1B SYNPO2L XIRP2 TAL2 MAP1LC3B2 CACNA2D4 FGF8 STAC3 PRX C3 FAM133A
TCIM CNTN2 ALKBH3 CYP1B1 VSTM2B ASB14 GBP3 PLEKHA6 UHMK1 ARG1 MYOG SLX4IP ADPRH LEPROTL1 CFAP74 SCAND3 PPP1R11 SLC16A11 ZEB1 PRKCD P2RY11 ALPK2 SSTR2 LRG1 LYVE1
MPP4 MYBPC2 TMEM88 DFFA LIMK1 CDC42BPG H3-7 ARID5A TYMP SIPA1L3 STRIT1 FTCD SWSAP1 CNGA4 ABCC10 NCF2 ALG1L2 MYPOP DYNLRB2 TK2 SLCO2B1 PPEF1 SLC6A4 TRIM72 ITGAX
SPRYD3 DNAH12 BLACAT1 UBR2 ARHGEF15 COMMD10 SPMIP5 SYCP3 FHIP2B CSAG3 BBS12 EXTL1 SLC14A2 ERRFI1 FAM181B RWDD2A PTCH2 COL6A3 CHD5 ZMAT4 DMRT1 CCBE1 CST6 RSPH4A SLC46A3
TMEM86B RFX4 CFAP54 LAIR1 PFN4 LENEP UGT3A1 ODAD1 GMFG C5orf47 DCST1 KCNT1 SMPDL3A SST KIAA1614 SNCB SCRT2 CSE1L CLDN5 CRHR1 PRDM14 TMSB15C FAM162B ARGLU1 ADAMTS12
TGFB3 URI1 H2BC18 OTOA SEMA3B STXBP5 TIGD2 C3orf18 MIMS2 CFAP47 HS3ST3A1 NR4A2 IFT70A DIXDC1 CNTD1 ZMYND19 USP12 GALNT9 ZNF554 EOLA1 PPP1R10 CELSR3 MAPK8IP2 CATSPER3 IL1B
ARGFX CLEC2A RSPH10B LRRC63 CHST1 PROC GABRQ TIE1 NGEF CD82 NRG2 CRISPLD2 PCDHGA9 APOL6 OXER1 C19orf84 IRX3 BTC BST1 SLC22A11 RAB9B CLIP4 OR2A5 FGF14 ARL9
TLE6 PVALEF ZER1 CHRNE FBP1 C9orf153 CD8B RPGRIP1 ALG2 CDKN2A SMIM43 HYAL3 LRGUK GAPDHS RNASEK WNK4 INPP4B PABPC4 NPIPA6 CNP DNAJB7 ADH6 SPATA2 LRRC3C CCDC158
KCNJ15 OR7D2 SHC1 CD177 TBKBP1 REM2 NDNF RFPL3 ALKAL1 ALPK1 NME5 HNMT KBTBD12 STRIP1 DDIT4L TCEANC GOLGA6C SECISBP2L PCDHB10 ATOSB BTLA HNRNPA1L2 CNBD2 PIWIL3 OR1C1
TMEM81 PCDHB9 TBC1D9 ZNF574 CALB2 EBF4 TRDN DIRAS2 TMOD1 STAB2 TAS2R30 GHRL SERTAD4 BEND5 KLHL29 SERF1B DGKE MISP3 MAP3K2 EPHX4 NXNL2 TDRD9 BTN3A3 TMEM61 NEU3
KLHL15 TRIP10 CLEC4C BTK ADAD2 TEX52 C9orf152 CDH15 APOBEC3A SFTPD MFSD6L DCLK2 FYB2 C5orf15 CIST1 KMO RIBC1 PROKR1 CCDC93 NHLH1 NLRP1 NLRP7 SIDT1 BAAT HTR4
SLITRK6 OR1F1 MESP2 IRX4 APOBEC3G GPR22 TULP2 SOWAHC GDPD5 AGBL1 INTS6L CBFA2T3 SYNJ1 PMFBP1 AARD B3GALT4 CATSPERD

Silenced gene: MMS22L
